Organism: Homo sapiens
Source: Enrichr library MCF7 Perturbations from GEO
Set type: genes differentially expressed in MCF7 cells after a perturbation
Resource: http://www.ncbi.nlm.nih.gov/geo/

Up-regulated or higher (105):
ACTB ACTG1 ALDOA ANXA2P2 CALM2 CCN1 COX6C DCAF6 DDIT3 DUSP1 DUSP4 DUSP5 EDN1 EEF1A1 EEF1A1P9 EEF1G EGR1 EGR2 EGR3 EGR4 EIF4A1 ERRFI1 FOS FOSB GDF15
GNAS HES1 HNRNPA1 HNRNPA1P10 HNRNPA3 HSPB1 HUWE1 IARS1 IER2 IER3 JUN JUNB KLF10 KLF6 KRT18 MCL1 MIR21 MIR22HG MT-ATP6 MT-CO1 MT-CO2 MT-ND2 MT-ND3 MT-ND4 MYC
NACA NCOA4 NR4A1 NR4A2 PABPC1 PAXX PDCD10 PIM3 PMS2P9 PPP1R15B PSMD6 PTPRO RASD1 RPL10A RPL12 RPL13 RPL13A RPL13AP6 RPL23A RPL28 RPL30 RPL32 RPL34 RPL37A RPL39
RPL41 RPLP0 RPS11 RPS12 RPS15 RPS15A RPS17 RPS18 RPS2 RPS20 RPS24 RPS27 RPS29 RPS3A RPS4X RPS6 RPSA SIK1 SLC38A2 SYTL2 TFF1 TMSB4X TOB1 TPT1 TUBA1B
UBC VMP1 XBP1 ZFP36 ZNF721

Down-regulated or lower (495):
NDUFA8, CYC1, PSMA6, EIF2AK1, TKT, COX8A, SNRPG, HSD17B10, COX6A1, ARPC1B, DDX1, PRPF8, PABPC3, RBX1, EMC4, POLR2J, DDR1, TRIR, LAMTOR5, YBX1, DYNLT1, SMIM26, NOL11, P4HB, DNAJB11,
POLR2G, PSMD8, IGFBP4, MORF4L1, ERH, H2BC5, COX5B, PPDPF, RNASEK, MIF, CCT3, NOP10, TM9SF2, ATIC, GTF3C6, SNHG1, UQCRB, PSMG2, PSME1, SAC3D1, TOMM7, SCCPDH, PSMB5, C1QBP, PSMB6,
PRMT6, ECHS1, SLC25A5, ARL6IP1, RAN, FBP1, LOC100507625, S100A6, RAB13, LASP1, TUFM, ZDHHC20, SPCS2P4, PFDN5, PSMB1, G6PD, PLOD3, ARPC3, PPA1, H2AC6, RPS9, TRMT112, COMT, NDUFA12, PTGES3,
ENO1, PRSS8, SAPCD2, ACADVL, PGAM1, DCXR, TPX2, SRP19, PSMB3, PLXNB2, TMSB10, DSCR8, AMZ2, GNG5, SNHG19, SEC13, PFN1, METRNL, EIF4A3, MZT2A, MDH1, TSTD1, UQCRQ, PARK7, TBCA,
TMEM258, ATP5PF, H2BC7, LDHA, PPP1CA, PTTG1IP, RPL36A, KARS1, RPL26L1, PRC1, CENPW, FAM50A, DYNC1I2, ATP5F1B, NDUFS2, GATD3, NAA38, DPM1, SEPHS2, EVL, MCM2, BLVRB, BACC1, EIF3I, VAT1,
SOD1, MAGED1, SNRPA, COX5A, TUBB4B, RPS6KB1, PSMA1, TCEAL3, AUP1, NDUFS6, MICU2, EBPL, TMBIM6, PKM, SYNGR2, CEBPB, ASS1, PSMC5, NDUFB5, ETFA, NSUN5, RTL8C, SRSF2, CRABP2, PSMC1,
BOLA2, NHP2, PI4KAP1, CD99, CLN3, NDUFS5, H2AJ, CLIC3, PEDS1, ARPC1A, ATP6AP1, NSMCE1, RPL9, SF3B5, VAMP8, H2BC9, VPS28, RAE1, CHMP2A, SNHG6, NDUFA1, SPINT2, YWHAE, TALDO1, PSAP,
MRPL36, PSME2, NBPF11, PPP4C, WDR83OS, MIEN1, BSG, CLIC1, UGDH, MLPH, RRM1, CIAO2B, SDHA, SNRPD3, PFN2, PHPT1, IFITM1, DHX40, F8A1, PTRH2, OAT, RPS26, H2AZ2, ITM2B, NDUFA3,
BANF1, GPX4, MRPL9, ENOPH1, SHISA5, HNRNPF, TSPAN13, APEX1, UBE2T, NDUFB4, SDHAP1, HADHB, MRPL3, SRSF1, APOD, ATP5MG, GFUS, LUZP6, CCT4, BEX3, HINT1, PNN, HSBP1, MZT2B, POLR2H,
NDUFS3, PPP1CC, CST3, S100A11, AP2M1, TPI1, PSMD4, H2AC19, YWHAZ, TMX2, HIGD2A, MRPL32, UQCRH, NBPF15, SYTL1, ZWINT, RTRAF, HSP90AA1, RPS14P3, ADRM1, RPS5, COX7C, DCTN3, TIMP1, EIF4H,
NONO, ARMCX6, DDX39B, TMEM147, BUB1B, HSPA1B, PRDX1, STARD10, TSG101, GTF3A, ISG15, DCTPP1, MRPS21, QARS, RBBP7, PSMA4, H2BC8, MCM3, TPD52L1, NDUFAB1, NME1, RPS8, MGST1, TRIM28, PHB2,
BUB3, HMGB1, TUBA1A, GLO1, PRR13, GTF2IP1, NFKBIA, SELENOS, MTHFD1, SLC39A6, SPCS1, FBL, ISCU, PPT1, SPAG7, MRFAP1, HSPA1A, IFITM2, H2AZ1, AHSA1, PSMB4, VPS72, EIF3K, SNRPD2, CDK2AP1,
GDI1, GOLPH3, MSMB, CKS1B, CD63, HMGN1, ATP5MK, SNRPF, NACA4P, DDIT4, ATP5PB, EIF3H, SULF2, SEC61G, ATP6V0D1, ATOX1, PEBP1, COX6B1, TUBB3, RAB5IF, ATP5MC3, ATP5PD, ATP5F1C, GPI, STRA13,
VDAC2, UHRF1, JTB, EOLA2, TBCB, PDZD11, PTTG1, MRPL53, DCPH1, PEDS1-UBE2V1, CHCHD2, CSNK2B, HSP90AB1, SNRPB2, PKD1P1, HNRNPC, JPT1, GRN, ATP6V1F, ATP5MJ, PRDX5, MDH2, DNMT1, CUTA, MGME1,
NEU1, PCBP1, YWHAG, UFC1, DRG1, HNRNPA2B1, TAX1BP3, STUB1, SUMO2, AP1G2, CMC2, UQCR10, IFITM3, UQCRFS1, TCEAL4, MT2A, HAX1, TATDN1, CCT5, SF3B6, DSP, DBI, BCAS2, FTH1P5, ZDHHC7,
MYL6, MGAT4B, AKT1, NGRN, ERP29, DDX41, FIS1, POMP, BRI3, CLDN3, TUBB, FDFT1, MRPS23, RPS25, NSUN5P2, ANXA5, ZNF706, RPL29, H2BC12, CD81, C19orf53, MARCKSL1, RPL36AL, NDUFC1, RHOC,
SETP4, ATP6V1E1, COX4I1, TST, OST4, DYNLL1, NBPF14, H2BC12L, TOMM6, ISOC1, NELFCD, MYO5C, GNB2, MRPS24, TXNIP, TFF3, THOC3, EIF3CL, SNORD104, SLC12A7, SSR4, NPDC1, UFD1, NDUFB1, OAZ1,
LINC00052, TXN, CBX1, HSPE1, CDC20, MRPS2, TRAPPC1, AP3S1, LGALS1, CERS2, PSMA7, CSTB, ARPC2, MAL2, SRSF9, UBE2S, EEF1A2, PIAS3, AARS1, HLA-A, CTSD, NDUFB10, CCT7, NSA2, ANP32B,
SH3BGRL, YPEL3, PNPT1, CDIPT, KPNA2, H2BC21, IFI30, NBPF9, RAB10, ATRAID, NAGK, MTCH1, CDK4, GGCT, TMEM14A, UBA52, THOC7, RPA3, ANXA2, ATP5ME, MEA1, EIF3G, DAD1, RPLP0P6, RAB25,
CTSA, SGCG, NDUFA13, YWHAQ, PSMC6, LOC645722, ATP5MF, NDUFB11, CXXC5, STX16, PSMG1, KHDC4, GABARAP, MRPL33, COMMD1, SUPT4H1, EDF1, P4HTM, SPPL2A, ILF2

Set: epidermalgrowthfactor GSE57547 mcf7:174
Study: GSE57547
